UNC5CL
Homo sapiens, CM4AI KOLF21J CRISPRi Gene Perturbation Atlas, Harmonizome

Up-regulated genes (258):
ZNF471, F10, TRIM17, FYCO1, CDH15, NMUR1, GPR78, SCRT2, CRB1, SPMIP6, SMIM31, DNAH2, TMEM132D, LECT2, RSPH3, MRLN, GSTT4, FRMD7, SSTR3, SMARCA4, PCDHB13, REP15, PRSS23, SIGLEC10, TMCO2,
ERICH5, SYT5, CLEC5A, FAM167A, BSND, ANKRD2, SAMD15, LCN12, DUSP15, SAXO5, ENTPD8, PFN4, SLC16A11, PNLIPRP1, TRIM2, AFG2A, RANBP17, ENPP6, ARHGDIG, TRPC7, KIF23, ITIH2, GMFG, H3C13, CLEC18C,
IL17B, LTB, LY86, KMO, BTNL8, PRKAA2, SST, OR51L1, SPRN, GOLGA8N, PCDHB4, ITGAL, TAS2R19, CALHM5, RBP4, ENTR1, SLC2A5, SIX3, NLRP3, KCNH1, COL15A1, SPTBN5, OC90, CNNM1, OR56A3,
GATA3, NR5A1, GH1, MRPL53, PADI4, VCL, ACSL5, SPHK1, GPR83, C1orf146, TPPP, TAL2, RGPD1, CYP2C19, SLC22A10, RILPL1, RPL39L, NFIX, LRATD2, KLHDC8A, PRSS36, SLC51B, TRIM74, DOK2, MAB21L1,
PLB1, TAB3, KCNJ1, DDN, STARD6, VEGFD, CFP, CCDC9B, SLC25A5, IZUMO1, C5AR1, GCSAM, C10orf53, CIDEA, TDRD6, CXCL13, RNF180, KLF1, SLC6A12, AJM1, SERPINE3, SLITRK6, RALA, STARD13, CFAP45,
BATF2, C9orf50, FCN3, TPTE, TLCD2, NRAP, ZNF300, ALDH3B1, C1orf202, GLOD5, C6orf58, CD33, CIAPIN1, DNMT3L, MSANTD1, KRT23, PRR4, CACNA1I, MMP3, DSG1, C1orf141, TMPRSS11A, KCTD11, GBA3, NR1I3,
GLCCI1, PRAP1, HRH4, SCGB2B2, ARK2N, C1QTNF9B, ARHGEF38, ATP1A4, IL31RA, NLRP1, IRX3, CYP4Z1, CCT5, TEX29, ZIM2, HLA-DQA1, PTK6, NLRP6, C10orf105, NPAS4, SPRR2F, ZSCAN20, SDCBP2, TNFSF13B, HPD,
LTC4S, NGB, C13orf46, PCDHB12, CCDC190, RGL3, ARMC5, NPIPA2, CTXND1, NBPF10, MAJIN, UTRN, SLC31A2, USP14, MAGEC3, ZAR1, SKOR2, TFAP4, ZMYND12, NKX2-2, GGACT, RAD51AP2, ETV7, IL18R1, FRMPD1,
MUSTN1, TCP11, CLIP4, INSL6, CLDN34, CD68, COL22A1, SPINDOC, KRT222, TCP11X2, CXCR2, C1QTNF8, TSPAN8, EPOP, CFAP97D2, KCNK7, EIF3I, FAIM2, VAMP1, PRSS51, HTRA4, OPRK1, GATA4, INHBB, GPR26,
COX8C, OR8A1, ETV3L, GSTT2B, WIF1, INHA, RSPH1, GAS2L2, SLC6A4, VN1R1, ZNF230, GABRR3, BTNL2, LANCL3, GLRA3, MAT1A, KCNT2, GHRHR, EOLA1, BIRC3, ZBTB7C, SYTL4, RNASE1, NXT2, FAM13A,
PPBP, B3GNT9, CPSF4L, OR2H2, GPR150, ARHGAP40, MRPL51, LGALS2
